Organism: Homo sapiens
Source: Harmonizome dataset NIBR DRUG-seq U2OS MoA Box Gene Expression Profiles
Set type: drug perturbation
Association: gene-drug perturbation associations by differential expression of gene following drug perturbation
Measurement: gene expression by RNA-seq

Increased expression (22):
- FAU (FAU ubiquitin like and ribosomal protein S30 fusion)
- THOC6 (THO complex subunit 6)
- RPS15A (ribosomal protein S15a)
- CALU (calumenin)
- NDUFA11 (NADH:ubiquinone oxidoreductase subunit A11)
- ARF5 (ARF GTPase 5)
- TAGLN (transgelin)
- REXO5 (RNA exonuclease 5)
- PSMB3 (proteasome 20S subunit beta 3)
- UQCRQ (ubiquinol-cytochrome c reductase complex III subunit VII)
- LSM7 (LSM7 homolog, U6 small nuclear RNA and mRNA degradation associated)
- ATOX1 (antioxidant 1 copper chaperone)
- LGALS3BP (galectin 3 binding protein)
- APRT (adenine phosphoribosyltransferase)
- RPLP2 (ribosomal protein lateral stalk subunit P2)
- LGALS1 (galectin 1)
- MLC1 (modulator of VRAC current 1)
- RPL18A (ribosomal protein L18a)
- RPS14 (ribosomal protein S14)
- RPL30 (ribosomal protein L30)
- RPS27A (ribosomal protein S27a)
- CRYAB (crystallin alpha B)

Decreased expression (10):
RPS7, DHRS2, ARMH3, PPP1R8, CTSL, LGMN, FAM120AOS, AP3D1, CTNND1, ID1

Gene list: CB-38-AW77_0.1uM
Dose=0.1uM, 2-Methyl-7-((3-methylthiophen-2-yl)(pyridin-2-ylamino)methyl)quinolin-8-ol, Apoptosis Inducers;Caspase Activators;Mcl-1 Inhibitors targeting MCL1 (Novartis, 2907292)
Link: https://pubchem.ncbi.nlm.nih.gov/compound/2907292
